Organism: Homo sapiens
Source: Enrichr library RNAseq Automatic GEO Signatures Human
Set type: genes differentially expressed between conditions of a GEO RNA-seq study

Up-regulated or higher (250):
ABCB10, ABCD3, ABHD17B, ACTR2, ADAM9, AGL, AGPS, AK9, AKAP19, AKR1C3, AP1S2, AP5M1, ARL5A, ARMC1, ARPC4, ASAH2B, ATP1B1, ATP1B3, ATP6V1A, ATP6V1D, AVEN, BCAP29, BLOC1S5-TXNDC5, C1orf105, C2orf69,
C8orf88, CACNA1G, CAPZA2, CBX3, CCNC, CD59, CENPQ, CHCHD1, CHMP2B, CHPT1, CIAO2A, CLIC4, CMAS, CMC2, COA6, COMMD8, COPRS, COPS5, COPS9, COQ10B, COQ8A, COX16, COX17, COX6C, CRLS1,
CSNK1A1, CUTC, CYCS, CYP51A1, DCUN1D1, DCUN1D5, DEGS1, DESI2, DNAJC25, DPH3, DPY19L4, DTD2, ECHDC1, EGLN1, EIF1AX, EIF4E, ERH, FAABTP, FABP5, FANCL, FBXO28, FDX1, FGF7, GALNT1, GCSHP5,
GLRX2, GLRX3, GMFB, GOLT1B, GRSF1, GTF2IP4, H2AZ1, HAPSTR1, HEATR1, HMOX2, HSPB2, ICMT, IDH1, IKBIP, ISCA1P1, ITGAV, ITGB1BP1, JTB, KGD4, KLHL41, LACTB, LAGE3, LSM5, LYSMD3, MAP2K1,
MEMO1, METTL9, MICOS10, MIOS, MOB4, MRPL13, MRPL15, MRPL19, MRPL33, MRPL42, MTFMT, MTMR6, MTRF1L, MYH6, MZT1, NAA15, NAA30, NAE1, NCKAP1, NDUFB1, NDUFB2, NDUFB6, NIPA2, NUDT12, NUDT19,
OSBPL10, OSTC, PARK7, PCGF6, PCMT1, PEX13, PHF6, PHTF2, PIGW, PLEKHJ1, PNPLA8, PPA1, PPA2, PPP1CC, PPP2R5E, PRDX1, PRKRA, PSMA1, PSMA2, PSMA3, PSMA6, PSMA7, PSMD12, PSMD14, PTP4A2,
PTS, PTTG1IP, PYURF, RAB4A, RAD1, RANBP6, RAP1A, RBM34, RDH14, RDX, RFK, RGS9, RNF11, RP11-113D6.10, RP11-113I24.1, RP11-326A19.5, RP11-408P14.1, RP11-673C5.1, RP11-724O16.1, RPL23A, RPL31, RPRD1A, RPS19BP1, RPS29, RPS6KA3,
RRM2B, RXYLT1, S100A4, S1PR3, SAMD13, SAR1B, SCOC, SEC23A, SELENOK, SET, SGPP1, SH3GLB1, SIKE1, SLC25A46, SLC9A6, SLF1, SMTNL2, SNRNP25, SNRPB, SNRPE, SPCS3, SPPL2A, SRFBP1, SSX2IP, ST8SIA1,
STRBP, STXBP6, SYAP1, TEFM, TEX30, TFAM, TIFA, TIMM17A, TLCD4, TMEM165, TMEM167A, TMEM184C, TMEM41B, TMEM62, TMEM64, TMEM70, TMEM9B, TMX1, TMX4, TNIP2, TNPO1, TOMM5, TPMT, TPRKB, TRAPPC8,
TRMT10C, TSNAX, TVP23B, TXNDC9, TXNL4A, UBE2E3, UBE2V2, UBL5, UBXN2A, UGCG, USP15, USP16, VAMP7, VRK2, WDR12, YES1, YIPF6, YWHAZ, ZBTB41, ZMPSTE24, ZNF252P, ZNF485, ZNF624, ZNF639, ZNF75A

Down-regulated or lower (250):
AARS2 ABTB1 AC004057.1 AC006011.4 AC017081.1 AC017081.3 ACAP1 ACBD4 ADAM33 AEBP1 AKAP17A AMT ANKRD24 ANTXR1 APBB3 ARAP3 ARHGAP1 ARHGAP24 ATF6B ATP2A1 BACH2 BAZ2A BBS1 BCAM BCKDHA
BGN BRD2 C11orf68 CAPN3 CASKIN2 CCDC159 CDC42EP1 CDH23 CDK9 CHCHD5 CIC CIZ1 CLIP3 CLK3 CLUHP3 CNOT12 CPSF7 CREBBP CRELD1 CRTC2 CSAD CTC1 CTD-2135J3.4 CTF1 CUL9
CYP2J2 DEGS2 DMTN DTX2P1 DYNLRB1 EFEMP2 EGFL7 EIF4EBP3 EVC EVL EZH1 FAM193A FAM193B FAM229A FBRS FBXO44 FGF23 FHIP2B FNDC1 FZR1 GAD2 GDI1 GIPC3 GIT1 GLIS1
GNB3 GNG7 GNRHR2 GTPBP1 HDAC7 HID1 HMCN2 HSF4 HSPA1A IGF2 INO80E ITFG2 ITIH5 KAT2A KIF21B KLK14 KRTAP5-1 LCAT LDB1 LENG8 LINC01347 LMOD2 LRP5L LTBP3 LTBP4
LY6G5B MAML1 MAP3K12 MAPK8IP3 MAU2 MDK MED12 MEF2D MEPCE MFAP4 MIDEAS MNMIP1 MOB3C MTCO1P12 MTRNR2L11 MYO15B NAA80 NCDN NCOA6 NFASC NFATC2 NFYA NISCH NME4 NPIPA1
NRBP2 NUMA1 NXF1 NYNRIN OAS3 OSBP OSBPL7 P2RX6 PABPC1L PAQR6 PATZ1 PCIF1 PDLIM1 PEAR1 PER2 PHC1 PHF12 PHF8 PHRF1 PIGT PILRB PKD1P6 PLA2G6 PLCG1 PLXNB2
PODN POLR2J3 POLR2J4 PPIL2 PPIP5K1 PPP1R15A PPP1R3E PRELP PRICKLE4 PRKCSH PRRT2 PTPRF R3HDM2 RAB7A RASIP1 RBM10 RBM14 REM1 RGS11 RING1 ROBO3 ROBO4 RP11-274B21.2 RP11-298I3.5 RP5-1022E24.6
RPRD2 RRAS RSPH9 RTL8C RUSC2 RUSF1 SAP130 SAXO4 SCAF1 SCN2B SDR39U1 SERPING1 SERTAD4BP SEZ6L SF1 SF3A1 SF3A2 SGSM2 SGTA SH2B1 SH2D3C SLC1A6 SLC27A1 SLC38A3 SLC9A5
SMARCC2 SNRNP70 SNX33 SORBS3 SOX13 SP2 SPACA9 SPDYE15 SPDYE16 SPRED2 SSC5D STAG3L1 SUGP1 SYNGAP1 TAB1 TBC1D10C TCEA2 TCF7L2 TECRP1 TIMP2 TMEM143 TNNI3 TPCN1 TRAF1 TRIM17
TTLL3 U2AF1L4 UBAP2L ULK1 USP11 USP20 VAMP1 VAMP2 VPS52 WBP1 XRCC3 XYLT2 YJEFN3 ZBTB4 ZC3H18 ZNF142 ZNF362 ZNF384 ZNF580 ZNF592 ZNF646 ZNF691 ZNF777 ZSCAN18 ZSWIM8

Gene set: Reorganization Lamin-Associated Myocytes Dilated GSE120836 1
Study: GSE120836
